# CDK19 KNOCKDOWN HUMAN GSE38061 SAMPLE 2050

Organism: Homo sapiens
Source: KEA3, kinase perturbations GEO library
Content: genes that change after a single kinase is perturbed (GEO study)

Genes (232):
ACADM, CORO2B, ELMOD1, TNFRSF10B, PXDN, ZNF701, RAET1E, P3H2, MPZL3, EML1, SESN2, RIC1, ZNF804A, ATF3, PDGFC, ATP6AP1L, TFDP2, CRIP2, SATB1, DAPK1, SLC1A4, NRP1, TCAF1, MIR15B, NR5A2,
STK36, NT5E, ADI1, LURAP1L, DLEU2, TGS1, GON7, RHOBTB3, SLC6A16, ESAM, RO60, APLP1, PSMC3IP, VIM, WDR5, ITPR2, AOPEP, TBC1D19, TANK, AMOTL1, NEMP1, CPA4, TLN1, MAOB, SLC9A2,
OR51B5, KDM4A, TMPPE, SPP1, CCN1, GLI1, FYN, TCTN2, PPM1N, BTG1, ANGPTL4, WASHC3, JMJD1C-AS1, SLC37A1, MDGA1, CLN5, DDIT4, TRIB3, STC2, MALT1, FAM111B, TSPAN5, RNF182, RBM24, ULBP1,
TM4SF19, ARHGAP24, MFSD2A, MDH1B, CPVL, THRB, KLF12, MAN2B1, CXCL8, SLC36A4, SLC10A5, FER1L4, SERPINB8, CEP97, DKK1, ENTPD7, DUSP1, FAM227A, MYH15, ETFDH, DLG4, GDF15, PCK2, ATG14, PMEL,
CHIC2, MOSPD1, LOC283588, SLC7A8, CYP1A1, IGFBP6, DDIT3, CYP2C19, TEX9, CYP2C9, KDM7A, CFAP119, HBEGF, NUP88, TRIML2, CHTF8, SCG2, CLIP1, IGHG1, DNAAF11, DGKD, CEP135, DNMT3B, NMU, SH3RF2,
ABCB1, MIR181B1, CEP41, PBX1, RNF128, WDR19, TAF9B, PTGS2, DNAH6, EGR1, PALLD, CYP2C18, RADX, BMAL1, SPTSSB, DNER, IQCN, LOC729461, ATP10D, VCAN, USP40, MAP1LC3B2, CSTA, MYBPH, MIR221,
MED13L, GRAP, CD274, LIFR, PLAU, AREG, GGH, DLX2, OIP5, CORO6, ASCC3, CHN1, WNT16, GRK2, MAGI1, SERPING1, RPS6KA5, ABHD3, JUNB, TMEM107, TMEM200A, ZNF204P, MRE11, PPP1R15A, EFHC1,
IFRD1, SCARNA13, RDH12, ANXA10, LOC100508226, PHC2, CDK19, ACSL5, SPATA17, MIR15A, GAS6, SLCO1B7, SLC25A20, NR2F2, STK40, NXPE3, HECW2, SCARNA9, VWA7, CAP2, TMTC1, TMEM167A, LHFPL6, BBS4, LAMC1,
FN1, GABRE, GEM, APOOL, SERTAD3, PMAIP1, DOCK4, SMPDL3A, JMJD1C, PIP4K2A, SRD5A3, KDM5B, CDC73, ACER3, ETV1, FBXO38, ZNF468, LMLN, PWWP3B, CHAC1, ATF6, OSBPL11, PLPPR4, DRAM1, KATNAL1,
VWA8, TACC2, SEMA3C, PRKAA2, POLR2A, C21orf91, ITPRIP
